Organism: Homo sapiens
Source: CM4AI KOLF21J CRISPRi Gene Perturbation Atlas, Harmonizome

Up-regulated genes (227):
A3GALT2, ACKR2, ACKR3, ADAMTS10, ADIPOQ, AGAP2, AKAP13, ALKAL1, ANGPT4, ANGPTL3, ANKRD63, ARHGEF5, ARMH2, ATP2B1, AURKC, AVL9, AZGP1, BCL7C, BIN2, BMX, BOLA2, BPIFB1, BPIFB4, BTNL2, C10orf90,
C1orf146, C2CD4B, CA1, CACNA1H, CALHM2, CALHM5, CATSPERT, CBR3, CCDC180, CCL15, CCR6, CD177, CD19, CD80, CDH10, CDHR1, CFAP141, CFAP157, CHAD, CLDN34, CLDN5, COX4I2, COX6A2, CREB1, CTRC,
CXCL2, CYBB, DAW1, DBX2, DKK1, DLL4, DNAH3, DNPEP, DPAGT1, DRC5, DSPP, DYTN, ECHDC2, EDEM2, EFCAB3, EGR2, EIF3CL, EPHB3, EPPIN, ERVV-1, EVPL, EXOC8, FAM168A, FAM187B, FCRL5,
FGF17, FGF6, FMO4, GARIN1A, GATA2, GCNT3, GCSAM, GJD4, GNGT2, GNPTG, GOLGA6A, GPHA2, GPR50, GRAMD4, GRAP, GSTT4, GTF2E1, H2BC1, HAO2, HAVCR1, HBG2, HCRTR2, HIGD1B, HLA-DQB2, HOPX,
HTR4, IFITM10, IL17REL, INSL3, ISLR, ITIH1, ITPRID1, IZUMO3, KCNA2, KCNK12, KCNK4, KIAA0232, KIAA1210, KIF12, KLF2, KLK5, LAMB4, LAMP5, LILRB3, LIMD1, LOC122526780, LOC128125816, LPO, LRRC72, LTC4S,
LY6K, LY96, MAF1, MAMDC4, MAP1LC3C, MCHR1, MFAP3, MOGAT2, MOV10L1, MYL4, NCF4, NKX2-6, NLRP3, NOBOX, NOTCH2NLB, NOX1, NPL, NPY2R, NTN5, NTSR2, NXPH4, OR10A3, OR4D9, OR56B1, P2RX1,
PBX4, PCDHA8, PCDHB10, PGM5, PRB4, PRXL2C, PSCA, PTH1R, PXT1, RAI2, RALGAPA1, RBM6, RELB, RFX3, RHEX, RLBP1, RNF17, RNF222, RRAD, RSPH4A, RTN4IP1, RXRG, SCRT2, SERPINA10, SFN,
SH3BP1, SIX5, SLC22A11, SLC38A10, SLC6A17, SLC9A2, SMCO3, SMIM31, SMIM32, SOAT2, SOSTDC1, SPAG6, SPIRE1, SPMIP1, SSR2, ST6GALNAC2, SUZ12, SYNRG, TAGAP, TAS2R41, TEKT5, TEX36, TFEC, TKTL1, TLR7,
TMCO5A, TMEM151A, TMEM176A, TMEM86B, TMIE, TMPRSS11A, TMPRSS3, TMPRSS6, TPSB2, TRIM13, TTLL5, TTLL8, UBE2K, UBE2QL1, UBN1, UGT2B4, UQCC4, USP32, USP51, VCX3A, WNT8A, XPNPEP2, ZNF428, ZNF541, ZNF695,
ZNF783, ZSCAN16

Silenced gene: ZNF614
